# BF-29-LU75_10uM

Organism: Homo sapiens
Source: Harmonizome dataset NIBR DRUG-seq U2OS MoA Box Gene Expression Profiles
Set type: drug perturbation
Association: gene-drug perturbation associations by differential expression of gene following drug perturbation
Measurement: gene expression by RNA-seq

Dose=10uM, Voxelotor, Hemoglobin Subunit beta (Sickle Cell Anemia Variant) Polimerization Inhibitors targeting HBB (Novartis, 71602803)

Increased expression (135):
LGALS3BP, UBA1, KRT81, TUBB, DNAJA1, COX8A, ARF5, NDUFS7, RTRAF, RPS5, LGALS1, RPS15, APEH, RPL18A, THOC6, PDLIM4, LMNA, RPL37A, GALE, GAPDH, NDUFA3, PTOV1, ROMO1, KRT17, IMPDH2,
MDK, PFN1, IFITM3, SNRPB, ATOX1, RPL26, SLC3A2, NDUFA11, CCNI, SRMS, RABAC1, PCOLCE, HMGA1, C12orf57, PHPT1, FAAP20, CCDC85B, TBCB, ACTN4, ALOX12B, EIF5AL1, PAFAH1B3, MZT2A, KLHDC3, RPL28,
COX6B1, ZBTB33, IMPDH1, SCAND1, ATP5F1D, CORO1C, S100A2, MOGS, CDC34, TIMM17B, ISG15, FES, PDIA4, PYCR1, BLVRB, YDJC, FKBP2, TPSB2, SSNA1, GAB3, BOP1, TUFM, TRIM27, HSD17B10, GPC1,
RPS27, PPP2R1A, NDUFA13, PSMB3, SEC61A1, ECI1, PRAF2, DNPH1, EIF3C, VAPA, NDUFV1, RPS28, C19orf33, AURKAIP1, MZT2B, DHX37, SELENOM, TCOF1, SLC25A6, REXO5, MFAP2, GADD45GIP1, S100A6, PLPP2, SIVA1,
FTL, PTGES3L-AARSD1, ERGIC3, ARL2, CTU2, CDC20, TAC4, MLXIP, MRC2, NUDT1, BCL7C, NDUFS8, FZD8, HSPB1, ZYX, DTNB, TRAP1, CASTOR1, ETFB, CNFN, UPP1, HSPA4, SNRPD2, NDUFB10, MVP,
STC2, PPP4C, MFSD2B, FDX2, RPS2, GTPBP6, HCFC1R1, CMTM3, GRINA, AXL

Decreased expression (236):
CALM2, CEP55, WBP1L, ZBED4, PI4K2A, RPL6, GNAS, JPT1, STMN1, TMEM138, CCT5, CLPTM1L, CYTL1, CBFA2T2, PGK1, TPM1, RPS27A, USP21, EEF1A1, TPT1, NCOR1, RPS23, CDC27, DYNLL1, PCBP1,
PFDN1, NIFK, VAMP7, HINT1, NPM1, COX6C, RBM3, RAN, ATP5PF, MORF4L1, RPS4X, COPS4, DBI, PRAME, TBCC, AP3M1, COPS9, XRCC6, RPS6, NSUN2, RFX2, PRDX3, EIF4G2, APPBP2, CERS6,
KMT5A, TGFB2, ANXA5, ATP6V1A, WDR41, PHKB, RPL11, SPNS1, WTAP, USP32, CDKN3, HNRNPD, RPS8, TAF9, TMED5, OSBPL2, BCL7B, DHRS2, CSDE1, MTCH1, RPS20, MRPL33, GSDME, RBM12, FAM156B,
HAUS2, CMTM8, FOXN3, TFRC, YWHAQ, CLNS1A, IDS, GLO1, RTL8B, QSER1, LACTB, MAGEA4, PCLAF, EIF1, INAFM2, EBNA1BP2, PPP3CA, SIAH2, NUCB2, SRSF11, MPC2, HACD3, MRPL30, RPL34, RILPL2,
RPS3A, DESI2, RAP1B, VRK2, RPL9, ZNF789, DDX42, GLB1, PTS, ARHGEF1, FTH1, RPL27A, MAEA, ANXA7, TELO2, TIMM8B, HSPA1A, KLHL12, FBXO9, MRFAP1, SURF4, RPLP0, WDR26, COPS7B, SPACA9,
SND1, WSB2, CCNG1, HERC6, RAB33B, TMEM106B, SLC27A3, CHCHD2, PSMB5, KIF20A, LAMTOR5, RPS16, HNRNPA2B1, TMEM167A, HOXA10, STAU1, MAPK1, PEX5, MED10, WASHC5, MAPK6, RPL23A, ACAA1, CENPW, YBX1,
DYNLT1, CTPS1, LSM5, N4BP1, MOSMO, ERMARD, ATMIN, RACGAP1, SLC67A2, RPL23, GNPAT, DERPC, ID3, C14orf119, CMSS1, AAGAB, KCNN4, NBDY, CHML, ZNF599, LYPD6, GTF2H4, FAM32A, RBBP6, SNRPC,
C11orf96, NCALD, CD99, ATPAF2, INSIG1, CEP250, ZNF830, RPL12, HNRNPDL, UBL4A, LAMP2, NUDT19, POLR2D, ZNF514, HIGD1A, ARHGAP17, NDUFB2, RPL36AL, COPS7A, EIF3I, CBX1, BTBD10, BLOC1S6, EEF1D, FOXF2,
AXIN2, MICAL3, B2M, RTN4, NASP, PDP2, VMA21, NFATC3, TRIM21, JTB, ACVR1B, RPAP2, ANKRD11, MED14, SAV1, C12orf75, ZBTB25, REXO2, DNAJB6, RECK, PCMT1, TSEN34, DHRSX, TUBA1B, TMED2,
HBEGF, RPL10A, DALRD3, NFKBIA, XPNPEP3, DEXI, PDCD4, IBA57, NEDD8-MDP1, SLC7A6OS, COMMD8

Link: https://pubchem.ncbi.nlm.nih.gov/compound/71602803
